Organism: Homo sapiens
Source: Harmonizome dataset LINCS L1000 CMAP Signatures of Differentially Expressed Genes for Small Molecules
Set type: small molecule perturbation
Association: gene-small molecule associations by differential expression of gene following small molecule perturbation
Measurement: gene expression by L1000 assay

Increased expression (62):
BCL2 SCNN1A RTN2 CPD FLRT2 HLA-DQB1 SPRY1 HSPA1A IDI1 CLU MXI1 SQSTM1 DDIT4 HLA-DMA ERBB3 ENPP2 IFITM1 RHOT1 TM7SF2 FOS NIBAN1 CCNG2 ABCC5 SCD INSIG1
LDLR DHCR24 FOXO4 VPS4B SCGB2A1 1060P11.3 CFB C14orf132 RGS5 CREG1 SELENOP FXYD3 DNAJC12 HMGCS1 GAGE3 NUPR1 KCNS3 TPP1 NTS RPS4Y1 ARMCX1 ST6GAL1 PTGS2 GLUL TMT1A
AHNAK2 PAIP1 CREB1 FDFT1 H2BC5 MSMO1 WDTC1 CSF1R TSC22D3 BGN SQLE RBP1

Decreased expression (72):
KMO ENO1 FAT1 CDC25A OLFM4 KRT7 MRPS7 CYBA CALML5 CXCL8 HSP90AB1 FAM171A1 TOX3 GATA3 KRT17 PMP22 CSGALNACT1 JUN GPRC5A PLOD2 SOX9 PFKP MRPL12 TUBB2A RANBP1
MRTO4 RARRES1 RBM3 TPM1 ANXA3 SERPINE1 ENC1 TFRC KYNU TSPAN8 PDXK CCT2 PRMT1 MMP12 PNP CRYAB ATP1B1 CDKN2A MYBL2 SFN ETS2 CAVIN1 LOXL2 S100A9 EIF3I
SPINK1 EREG KRT14 FABP7 SNRPA1 S100A7 AREG BZW2 TLCD3A RPL37A CSE1L S100A2 MCM7 SLC5A6 MICAL2 ATF3 KRT6B C1QBP RRM2 TAGLN JPT1 AKAP12

Gene set: BRD-K04887706_AKT-inhibitor-1-2_BT20_24_h_10_um
